# CHEK2 knockdown 96h PC3

Organism: Homo sapiens
Source: Enrichr library L1000 Kinase and GPCR Perturbations
Set type: genes differentially expressed after knockdown, knockout, mutation or overexpression of the named gene
Resource: https://clue.io/

Up-regulated or higher (300):
AAK1, ABCC5, ABCC9, ADAM18, ADAM20, ADAMTSL4, AIPL1, AKAP10, AKAP6, ANKRD34C, AP2S1, APIP, APOA2, ARHGAP26, ARHGEF38, ARSF, ASCC1, ATP2A1, ATP5F1B, ATXN3L, ATXN8OS, AVPR1A, B3GALT1, BAIAP2L2, BAZ2A,
BCCIP, BCL9, BIN3-IT1, BPHL, BPY2, BTF3, BTG4, BTNL2, C22orf46P, CACNG2, CACNG5, CADM1, CADPS, CASP10, CBARP, CBLIF, CCDC177, CCDC87, CCKAR, CCR6, CCT8, CD2BP2, CD300A, CDH9, CEACAM4,
CELF3, CFAP68, CHAT, CHN1, CHRNA3, CHRNB3, CHRNB4, CIITA, CLCN4, CLCN5, CNOT4, CNTNAP3B, COL19A1, CR1, CRBN, CRYBG2, CTAGE1, CXXC4, CYLC1, DAXX, DIAPH2-AS1, DKK2, DLGAP2, DNAJC28, ECEL1,
EDN1, EFNB3, EFR3B, ELAC2, ELK1, ELSPBP1, EPB41L5, EPHA5, ERCC5, ERICH1, EZH1, FAM135A, FAM13C, FAM76A, FANCF, FER, FHIP2B, FLJ20712, FNDC11, FRS3, GARNL3, GCNT4, GGA2, GGTLC2, GNRHR,
GPR31, GPR6, GPR75, GRIA4, GSTCD, GYS2, H2AC4, H2BC13, H4C2, HCN4, HECW1, HEMK1, HES2, HR44, HTR3A, IFNW1, IGHV5-78, IL23A, ING4, INHBB, INKA2, ITFG2, JRK, KCNA1, KCNA2,
KCNJ5, KCNK2, KCNV2, KDM5A, KIAA1654, KIR2DL1, KIR2DL4, KISS1, KLF17P1, KLHL1, KLHL24, KLHL9, KMT2A, KRT24, KRTAP2-4, LARP7, LATS1, LCOR, LGALS8, LINC00474, LINC00588, LINC02249, LOC100093698, LOC100130331, LOC100130354,
LOC100294145, LOC100505960, LOC647070, LOC729164, LPIN1, LRCH1, LRRN2, LYZL6, MAGEB4, MAGOH2P, MAK, MAL, MAP2K7, MAP3K13, MAPKAPK5-AS1, MATN1, MC3R, MGC13053, MGC4859, MLLT10, MLNR, MRPL19, MRPL4, MTMR10, MYO3A,
MYOM2, N4BP2L1, NCK1, NEUROD4, NGF, NHLH2, NOD1, NPFF, NPFFR1, NPY6RP, NR6A1, NSUN7, NUDT7, NXPH3, OCA2, OPRK1, OPRM1, OR10H2, OR11A1, OR1E1, OR2B2, OR6A2, OR7A10, OR7C1, OTUB1,
PACC1, PAFAH2, PATJ, PAX5, PCDHA9, PCDHGA8, PDC, PDE6H, PECR, PIN4, PKD1L1-AS1, PMS2P4, POLH, POPDC2, PPBPP2, PPWD1, PRDM9, PRKAA2, PRMT8, PRPS1L1, PSG11, PSG3, RAD52, RAP1GAP, RAPGEF3,
RASSF8, RAVER2, REPS1, RFX3, RGS11, RNF31, RNF40, RNPS1, RP2, RPS3A, RPS6KA6, SCN10A, SEMA7A, SERGEF, SH2D3A, SIK2, SLC13A4, SLC18A1, SLC19A4P, SLC25A10, SLC25A16, SLC30A4, SLC35H1, SLC66A1, SLC6A2,
SMAD5-AS1, SMIM2, SNORA21, SNX2, SOCS7, SOS2, SPAM1, SPATA6L, SSTR2, ST6GALNAC2, STXBP5L, SUSD4, TAAR3P, TACR1, TAS2R14, TAS2R7, TCP10L, TEX13A, TM9SF3, TMEM156, TRAPPC11, TRIM48, TRMT9B, TRPM3, TRPV5,
TTLL5, TULP1, ULK4, USP2, USP22, USP29, USP3, WSCD2, XIST, ZC2HC1C, ZNF132, ZNF214, ZNF221, ZNF235, ZNF277, ZNF287, ZNF343, ZNF391, ZNF471, ZNF480, ZNF613, ZNF701, ZNF780B, ZNF8, ZSCAN5A

Down-regulated or lower (300):
ACHE ACOT9 ACTB ACTL7A ACTN2 ADCY10 ADGRF1 AFF3 AIFM1 AK1 ALDOA ALG8 ANAPC1 ANKMY1 ANKRD26 ANXA9 ARF1 ASCC3 ASNSD1 ATP13A2 AURKA AVPR2 BARX2 BIRC5 BMPR1B
BNIP1 BUB1 C10orf95 C22orf31 CABP2 CACNA1I CALU CASKIN2 CCDC33 CCDC86 CDC20 CDK2 CDK5RAP2 CENPI CEP72 CFTR CHEK2 CHRNA4 CLCC1 CLDN11 CLEC1B CMA1 CNBP COLEC10 COMMD4
COPB2 COPS6 CPLANE2 CRYGC CTDSPL CXCR5 DCAKD DCUN1D4 DDX17 DDX51 DELEC1 DEPDC5 DHRS7 DKFZP434A062 DLX6 DNAJC11 DPF2 DSCC1 DTNB DTX2P1-UPK3BP1-PMS2P11 DUS2 ENOPH1 ERI3 ESRRB EXOG
F2RL3 FABP5 FAM110D FAM120C FASTKD2 FBP2 FIRRM FIS1 FKBP6 FOXD2 FSHR G3BP2 GALR2 GART GET3 GFRA3 GLRX3 GNAI2 GNGT1 GOLGA8G GPD2 GPKOW GPR135 GPR153 GRN
GSTM2 GYPA GYPE H3-3B HACL2 HAT1 HCRT HEATR1 HNRNPA0 HNRNPA2B1 HNRNPU HOXA2 HRC HS3ST3B1 ICOSLG IL13 IL36A IL9R ILF3 ILRUN INPP4A INSRR IP6K1 IPO4 ITGB3
JMJD7 KCNG1 KDSR KPNB1 KRT37 KRT84 LCN1 LGMN LOC100506571 LRFN4 LYN MAFK MAGT1 MBL1P MBOAT7 MBTPS2 MDC1 MKRN3 MLEC MRC2 MRM1 MROH9 MRPS16 MRPS7 MSL3
MTERF3 MTHFR MYH13 MYH15 MYL3 NBL1 NCAPH2 NCR1 NDUFA2 NDUFB1 NEMP1 NF2 NFKB1 NFX1 NFYA NGB NIN NIPSNAP1 NKX2-5 NKX2-8 NOS3 NOVA2 NPEPL1 NTN3 NUP62
NUP85 NUP88 NXT1 OBSCN ODF1 OPCML OR2F1 OSM OXA1L OXT PAICS PARP1 PARP2 PBX2 PCDHA2 PCDHB1 PDCD2 PDE7B PDLIM2 PDX1 PHB1 PHF7 PIN1 PLAAT2 PLK4
PNMA8A POLA1 POU6F1 PPA2 PPARD PPIA PPIL2 PPP2R5A PPP2R5E PRKACG PROP1 PSMB1 PSMB2 PSMD2 PSPN PTCH2 PTPN1 PUS1 PUS7 PYGL QTGAL RAB2A RAC2 RAD51B RAPGEF1
RECQL4 RFC1 RHOT1 RIT1 RITA1 RNH1 RPL30 RPL3L RPL8 RPL9 RPLP0 RPS19 RPS20 RPS3 RPS6 RRP1B RS1 RUNX1 RUVBL2 RXRB S1PR2 SAA3P SCAND2P SERF2 SLC24A2
SLC30A1 SLC30A5 SLC6A13 SLTM SMC4 SNTB2 SOCS3 SOX14 SP2 SPRED2 SREK1 SRM SRPX2 SSTR5 ST3GAL2 STK25 STRADA SUMO3 SUPT5H SUV39H1 TACO1 TASP1 TBX10 TBX4 TCP10L3
TFDP3 TLX1 TMEM109 TNK2 TNNC1 TONSL TRADD TRBV10-2 TRIP13 TRMO TSPAN4 TSR2 TTC28 TWF1 UBC UBE2A UPK3A VCPIP1 WDR25 XPO1 YTHDC2 ZMPSTE24 ZMYND8 ZNF443 ZNF710
